Organism: Homo sapiens
Source: Enrichr library LINCS L1000 Chem Pert
Set type: genes differentially expressed after treatment with a drug or compound
Resource: https://clue.io/

Up-regulated or higher (103):
- AARS1 (alanyl-tRNA synthetase 1)
- ADD3 (adducin 3)
- ALCAM (activated leukocyte cell adhesion molecule)
- ANKRD10 (ankyrin repeat domain 10)
- ARL4C (ARF like GTPase 4C)
- ARMCX1 (armadillo repeat containing X-linked 1)
- ASNS (asparagine synthetase (glutamine-hydrolyzing))
- ATF4 (activating transcription factor 4)
- ATP6V1A (ATPase H+ transporting V1 subunit A)
- C14orf132 (chromosome 14 open reading frame 132)
- CAPG (capping actin protein, gelsolin like)
- CAPN1 (calpain 1)
- CCDC28A (coiled-coil domain containing 28A)
- CCNG2 (cyclin G2)
- CDKN1A (cyclin dependent kinase inhibitor 1A)
- CDKN1B (cyclin dependent kinase inhibitor 1B)
- CDKN1C (cyclin dependent kinase inhibitor 1C)
- CHGB (chromogranin B)
- COL10A1 (collagen type X alpha 1 chain)
- CPNE1 (copine 1)
- CTSA (cathepsin A)
- CTSB (cathepsin B)
- CTSH (cathepsin H)
- CTSK (cathepsin K)
- CYBRD1 (cytochrome b reductase 1)
- DHCR24 (24-dehydrocholesterol reductase)
- DNAJB2 (DnaJ heat shock protein family (Hsp40) member B2)
- ERBB3 (erb-b2 receptor tyrosine kinase 3)
- ERG28 (ergosterol biosynthesis 28 homolog)
- EYA2 (EYA transcriptional coactivator and phosphatase 2)
- FDFT1 (farnesyl-diphosphate farnesyltransferase 1)
- FDPS (farnesyl diphosphate synthase)
- FOXN3 (forkhead box N3)
- FOXO4 (forkhead box O4)
- GAS1 (growth arrest specific 1)
- GAS6 (growth arrest specific 6)
- GLUL (glutamate-ammonia ligase)
- GNPDA1 (glucosamine-6-phosphate deaminase 1)
- GPM6B (glycoprotein M6B)
- GPNMB (glycoprotein nmb)
- GPX4 (glutathione peroxidase 4)
- GRN (granulin precursor)
- GSTZ1 (glutathione S-transferase zeta 1)
- H1-0 (H1.0 linker histone)
- H1-2 (H1.2 linker histone, cluster member)
- H2AC6 (H2A clustered histone 6)
- H2BC12 (H2B clustered histone 12)
- HERPUD1 (homocysteine inducible ER protein with ubiquitin like domain 1)
- HMGCR (3-hydroxy-3-methylglutaryl-CoA reductase)
- HSPBAP1 (HSPB1 associated protein 1)
- ICAM1 (intercellular adhesion molecule 1)
- IDI1 (isopentenyl-diphosphate delta isomerase 1)
- INSIG1 (insulin induced gene 1)
- IRS2 (insulin receptor substrate 2)
- ISCU (iron-sulfur cluster assembly enzyme)
- JUND (JunD proto-oncogene, AP-1 transcription factor subunit)
- KLF6 (KLF transcription factor 6)
- KLHL24 (kelch like family member 24)
- LAMP2 (lysosome associated membrane protein 2)
- LDLR (low density lipoprotein receptor)
- LRRC15 (leucine rich repeat containing 15)
- LSS (lanosterol synthase)
- LUM (lumican)
- MAB21L2 (mab-21 like 2)
- MAFB (MAF bZIP transcription factor B)
- MARCKS (myristoylated alanine rich protein kinase C substrate)
- MSMO1 (methylsterol monooxygenase 1)
- MUC16 (mucin 16, cell surface associated)
- MVP (major vault protein)
- MXI1 (MAX interactor 1, dimerization protein)
- NEAT1 (nuclear paraspeckle assembly transcript 1)
- NEU1 (neuraminidase 1)
- NFKBIA (NFKB inhibitor alpha)
- NPC2 (NPC intracellular cholesterol transporter 2)
- PDP1 (pyruvate dehydrogenase phosphatase catalytic subunit 1)
- PRSS8 (serine protease 8)
- PSPH (phosphoserine phosphatase)
- QPRT (quinolinate phosphoribosyltransferase)
- RAD21 (RAD21 cohesin complex component)
- RAMP1 (receptor activity modifying protein 1)
- RB1CC1 (RB1 inducible coiled-coil 1)
- RBM47 (RNA binding motif protein 47)
- RRAGC (Ras related GTP binding C)
- RSRP1 (arginine and serine rich protein 1)
- RTN2 (reticulon 2)
- SAT1 (spermidine/spermine N1-acetyltransferase 1)
- SDCBP (syndecan binding protein)
- SELENOP (selenoprotein P)
- SQLE (squalene epoxidase)
- SQSTM1 (sequestosome 1)
- STAT3 (signal transducer and activator of transcription 3)
- STXBP2 (syntaxin binding protein 2)
- TANK (TRAF family member associated NFKB activator)
- TPP1 (tripeptidyl peptidase 1)
- TRAM1 (translocation associated membrane protein 1)
- TSC22D3 (TSC22 domain family member 3)
- UBL3 (ubiquitin like 3)
- VAT1 (vesicle amine transport 1)
- WASHC4 (WASH complex subunit 4)
- WDR45 (WD repeat domain 45)
- WDTC1 (WD and tetratricopeptide repeats 1)
- YPEL5 (yippee like 5)
- ZBTB18 (zinc finger and BTB domain containing 18)

Down-regulated or lower (139):
ADAMTS1, ADIRF, AKAP12, AKR1B10, AKR1C1, AKR1C2, AKR1C3, AMIGO2, ANGPTL4, ANXA10, AQP1, BNIP3, BZW2, CA12, CA2, CAV2, CCL5, CD36, CD93, CDC25A, CDC45, CDC6, CENPU, CFH, COL4A6,
CPE, CX3CR1, CYB561, CYB5A, DDX10, DLEU1, DTL, EFEMP1, EGLN3, ENC1, FABP4, FABP5, FCER1A, FEN1, FGF2, FGFR3, FHL1, G0S2, GALNT14, GBP1, GINS1, GLIPR1, GNG11, GNLY, GUCY1A1,
GZMA, GZMB, GZMK, HBEGF, HES1, HILPDA, HK2, HLA-DQA1, HLA-DQB1, IDO1, IL7R, ITGA4, KCNJ15, KRT14, KRT17, KYNU, LDHB, LRRC17, LTF, MAK16, MCM3, MCM6, MMP12, MRTO4, MTCL1,
MTHFD1, MYBL1, MYBL2, MYCBP, NME1, NOP16, NOP56, NPY1R, NR2F1, NR2F2, NRG1, NRIP1, NTRK2, ODC1, PAICS, PAPSS2, PFKP, PHLDA2, PLA2G2A, PLAGL1, PLBD1, PLOD2, PLPP1, PNP, POLE2,
PPARG, PPP1R1A, PPP1R3C, PRF1, PTGER4, PTHLH, PUS7, RARRES1, RRM2, S100A12, S100A7, S100A8, S100A9, S100P, SDF2L1, SERPINA1, SERPINE2, SFN, SLC16A3, SLC2A1, SLC4A4, SLC6A8, SPARCL1, SPRR1A, SRM,
STRA13, SUPV3L1, SYNGR3, TARP, TEAD4, TFF1, TLCD3A, TRD, TRDV3, TSPAN13, TYMS, VWF, WDR3, ZMIZ1

Gene list: LJP005 BT20 24H-YM-201636-10
